# BRD-K13390322_AT-7519_HCC515_24_h_1.11_um

Organism: Homo sapiens
Source: Harmonizome dataset LINCS L1000 CMAP Signatures of Differentially Expressed Genes for Small Molecules
Set type: small molecule perturbation
Association: gene-small molecule associations by differential expression of gene following small molecule perturbation
Measurement: gene expression by L1000 assay

Increased expression (192):
1060P11.3, ACBD3, ACKR3, AHNAK2, AIF1, AMD1, AMFR, ANO1, APBB2, APC, APLP1, APLP2, APOC2, AQP1, ARPP19, ATF3, ATP6AP1, BAG3, BAG4, BEX4, BHLHE40, BTG2, CALD1, CCL19, CCN1,
CCNA1, CD52, CDC42, CDKN2A, CFB, CGA, CHI3L1, CLU, COL6A1, COL6A2, CPE, CSTA, CTTN, CXCL13, CXCL14, CXCL8, CYLD, CYP2J2, CYP51A1, DEFA4, DPT, DSP, DUSP2, ECM1, EFNB2,
EGR1, EGR3, EIF2AK3, ELOC, EMP1, ENPP2, EPB41L3, EPHX1, EZR, F3, FABP5, FABP7, FASTKD5, FEM1C, FMO2, FN1, FOLH1, FOS, FOSL1, FRS2, FRZB, FUCA1, GADD45A, GADD45B, GEM,
GLUL, GOLGA4, GPNMB, GSTT1, GUCY1A1, H1-2, H2BC12L, H2BC21, H2BC4, H2BC5, H2BC8, H2BC9, H4C8, HBEGF, HLA-B, HLA-C, HLA-DQA1, HMGCS1, HSPA13, HSPB8, ID3, IDI1, IFI27, IFI6, IGFBP7,
IL1RAP, INSIG1, ISG15, ITPR1, JAG1, JUN, KLHL24, KRT6A, KRT6B, LAMP2, LGALS3, MAFB, MAFF, MARCHF6, ME1, MEF2C, MFAP2, MME, MMP9, MS4A1, MSMO1, MSX1, MXRA7, NDRG1, NPIPB3,
NR1D2, NRIP1, NUP58, PDP1, PEG3, PER2, PI3, PJA2, PLAGL1, PRDM2, PRNP, PRUNE2, PSAP, PTPRO, RAB11FIP1, RAB2A, REEP5, REG1A, RELB, RGS5, RIOK3, RPL37A, RPS21, S100A2, SCD,
SCG2, SCG5, SDC2, SELENOP, SERPINA1, SERPINB2, SFN, SKP1, SLC39A6, SLIT2, SOX9, SPARCL1, SPRR1B, SPRR2B, SQLE, SRSF6, TACSTD2, TENT5A, TGM4, THBS1, TICAM1, TIMP3, TIPARP, TMEM47, TPD52,
TRA2A, TRIM36, TRIO, TSPAN7, TUBB2A, TUSC3, TXNIP, UGCG, VDAC1, VEGFA, XIST, YWHAZ, ZBTB10, ZBTB43, ZMYM2, ZNF136, ZNF91

Decreased expression (76):
- AMIGO2 (adhesion molecule with Ig like domain 2)
- ASCC3 (activating signal cointegrator 1 complex subunit 3)
- ASPM (assembly factor for spindle microtubules)
- ATF5 (activating transcription factor 5)
- AURKA (aurora kinase A)
- BASP1 (brain abundant membrane attached signal protein 1)
- BNIP3 (BCL2 interacting protein 3)
- CADPS2 (calcium dependent secretion activator 2)
- CCNA2 (cyclin A2)
- CDC20 (cell division cycle 20)
- CDC6 (cell division cycle 6)
- CENPA (centromere protein A)
- CENPU (centromere protein U)
- CEP15 (centrosomal protein 15)
- CEP55 (centrosomal protein 55)
- CMAHP (cytidine monophospho-N-acetylneuraminic acid hydroxylase, pseudogene)
- DCN (decorin)
- DLGAP5 (DLG associated protein 5)
- ECT2 (epithelial cell transforming 2)
- ETV1 (ETS variant transcription factor 1)
- EXO1 (exonuclease 1)
- FANCI (FA complementation group I)
- GAS1 (growth arrest specific 1)
- GLRX (glutaredoxin)
- GNAQ (G protein subunit alpha q)
- HOXC6 (homeobox C6)
- HPF1 (histone PARylation factor 1)
- IGFBP4 (insulin like growth factor binding protein 4)
- IMP3 (IMP U3 small nucleolar ribonucleoprotein 3)
- INPP4B (inositol polyphosphate-4-phosphatase type II B)
- IRS2 (insulin receptor substrate 2)
- JADE2 (jade family PHD finger 2)
- KIF14 (kinesin family member 14)
- KRT15 (keratin 15)
- KRT18 (keratin 18)
- KRT7 (keratin 7)
- LSM6 (LSM6 homolog, U6 small nuclear RNA and mRNA degradation associated)
- MAT2B (methionine adenosyltransferase 2 non-catalytic beta subunit)
- MBNL1 (muscleblind like splicing regulator 1)
- MRPL12 (mitochondrial ribosomal protein L12)
- MSH2 (mutS homolog 2)
- NDC80 (NDC80 kinetochore complex component)
- NEK2 (NIMA related kinase 2)
- NEK7 (NIMA related kinase 7)
- NMI (N-myc and STAT interactor)
- NR2F2 (nuclear receptor subfamily 2 group F member 2)
- OIP5 (Opa interacting protein 5)
- PDE4B (phosphodiesterase 4B)
- PDGFC (platelet derived growth factor C)
- PDS5A (PDS5 cohesin associated factor A)
- PLAAT3 (phospholipase A and acyltransferase 3)
- POLE2 (DNA polymerase epsilon 2, accessory subunit)
- POP4 (POP4 ribonuclease P/MRP subunit)
- PRKCA (protein kinase C alpha)
- PSMG1 (proteasome assembly chaperone 1)
- RACGAP1 (Rac GTPase activating protein 1)
- RHOBTB3 (Rho related BTB domain containing 3)
- RPAP3 (RNA polymerase II associated protein 3)
- RRM2 (ribonucleotide reductase regulatory subunit M2)
- SLC25A4 (solute carrier family 25 member 4)
- SLC2A10 (solute carrier family 2 member 10)
- SLC38A2 (solute carrier family 38 member 2)
- SMC4 (structural maintenance of chromosomes 4)
- SPDL1 (spindle apparatus coiled-coil protein 1)
- TBC1D4 (TBC1 domain family member 4)
- TCF12 (transcription factor 12)
- THYN1 (thymocyte nuclear protein 1)
- TIMM9 (translocase of inner mitochondrial membrane 9)
- TMPO (thymopoietin)
- TNFSF4 (TNF superfamily member 4)
- TOP2A (DNA topoisomerase II alpha)
- TRAK2 (trafficking kinesin protein 2)
- TSPYL5 (TSPY like 5)
- VPS28 (VPS28 subunit of ESCRT-I)
- WNT5A (Wnt family member 5A)
- YKT6 (YKT6 vesicular SNARE protein)
